Organism: Homo sapiens
Source: Enrichr library LINCS L1000 Chem Pert
Set type: genes differentially expressed after treatment with a drug or compound
Resource: https://clue.io/

Up-regulated or higher (72):
CMAS, ADD3, KNOP1, MZF1, TIMELESS, ZZZ3, RELB, ZNRF4, CEP72, ACSBG1, COLGALT2, GGCX, ZYX, MPC1, COL4A3, B9D2, ZNF93, POLR1HASP, NALF2, HOXB8, YRDC, IRF5, CCDC30, DDX31, AGL,
PPFIBP2, KCNK5, DPT, PDE4DIP, SRPK1, XK, ZNHIT1, DTX2, ZRSR2, MATCAP2, MFNG, LUM, PCNA, TBC1D9, SRPRB, PPP1R14B, C2CD5, ADCK2, ZPBP, BTBD3, KCNA2, BCL10, GPATCH1, IL22RA1, ZP2,
ZNF84, ITGB5, DPY19L2P2, HOXD11, LMX1B, ZSCAN12, JUN, IPO7, CCDC81, TCF12, GNG5, C6orf47, ZSCAN16, NR4A3, ADH5, ZNF839, ATP2A3, GTF3C2, APRT, BAX, ZZEF1, ZBTB35

Down-regulated or lower (29):
TMEM230, GABRP, SEC61A2, CALM1, ITGB2, DSN1, SGCB, ASGR1, PRKCQ, CACNG5, AP2S1, DIMT1, CDC14B, DPF2, ENPP1, ARL4C, CHCHD7, FBXL6, MROH9, FN1, BNC2, CALCB, CNOT7, HDGFL3, BMP7,
CSNK1A1, C2orf72, C2orf68, CHD8

Gene list: CPC007 A375 6H-ncgc00012272-02-10.0
